CRCGN015_MCF10A.TP53.M_24H:A07
Homo sapiens, Harmonizome dataset Carcinogenome Chemical Perturbation Carcinogenicity Signatures

potassium 1h-indol-3-yl sulfate 104.28 um perturbation at 24 h in MCF10A.TP53.M (Carcinogenome)

Set type: small molecule perturbation
Association: gene-small molecule perturbation associations by differential expression of gene following small molecule perturbation
Measurement: gene expression by L1000 assay

Increased expression (113):
- HMOX1 (heme oxygenase 1)
- TXNRD1 (thioredoxin reductase 1)
- IL1B (interleukin 1 beta)
- PCK2 (phosphoenolpyruvate carboxykinase 2, mitochondrial)
- CXCL2 (C-X-C motif chemokine ligand 2)
- SQSTM1 (sequestosome 1)
- PTGS2 (prostaglandin-endoperoxide synthase 2)
- MTHFD2 (methylenetetrahydrofolate dehydrogenase (NADP+ dependent) 2, methenyltetrahydrofolate cyclohydrolase)
- CTSL (cathepsin L)
- PYCR1 (pyrroline-5-carboxylate reductase 1)
- GFOD1 (Gfo/Idh/MocA-like oxidoreductase domain containing 1)
- UGDH (UDP-glucose 6-dehydrogenase)
- TNIP1 (TNFAIP3 interacting protein 1)
- IER3 (immediate early response 3)
- STAT3 (signal transducer and activator of transcription 3)
- E2F2 (E2F transcription factor 2)
- SLC2A6 (solute carrier family 2 member 6)
- TIPARP (TCDD inducible poly(ADP-ribose) polymerase)
- GLRX (glutaredoxin)
- SYNGAP1 (synaptic Ras GTPase activating protein 1)
- PHGDH (phosphoglycerate dehydrogenase)
- CDPF1 (cysteine rich DPF motif domain containing 1)
- HIF1A (hypoxia inducible factor 1 subunit alpha)
- MVP (major vault protein)
- MLLT11 (MLLT11 transcription factor 7 cofactor)
- ACAA1 (acetyl-CoA acyltransferase 1)
- PSAT1 (phosphoserine aminotransferase 1)
- RELB (RELB proto-oncogene, NF-kB subunit)
- GSTZ1 (glutathione S-transferase zeta 1)
- G0S2 (G0/G1 switch 2)
- IL6 (interleukin 6)
- GARS1 (glycyl-tRNA synthetase 1)
- SLC7A11 (solute carrier family 7 member 11)
- SQOR (sulfide quinone oxidoreductase)
- CEMIP2 (cell migration inducing hyaluronidase 2)
- TXLNA (taxilin alpha)
- CASP7 (caspase 7)
- ARHGEF2 (Rho/Rac guanine nucleotide exchange factor 2)
- IL1A (interleukin 1 alpha)
- ALAS1 (5'-aminolevulinate synthase 1)
- TBPL1 (TATA-box binding protein like 1)
- ASNS (asparagine synthetase (glutamine-hydrolyzing))
- KEAP1 (kelch like ECH associated protein 1)
- WASF3 (WASP family member 3)
- VAT1 (vesicle amine transport 1)
- EDEM1 (ER degradation enhancing alpha-mannosidase like protein 1)
- SLC20A1 (solute carrier family 20 member 1)
- UBQLN2 (ubiquilin 2)
- LRP10 (LDL receptor related protein 10)
- GFPT1 (glutamine--fructose-6-phosphate transaminase 1)
- SLC3A2 (solute carrier family 3 member 2)
- C1S (complement C1s)
- MCUR1 (mitochondrial calcium uniporter regulator 1)
- TICAM1 (TIR domain containing adaptor molecule 1)
- LPGAT1 (lysophosphatidylglycerol acyltransferase 1)
- GCLM (glutamate-cysteine ligase modifier subunit)
- CDIPT (CDP-diacylglycerol--inositol 3-phosphatidyltransferase)
- LTBR (lymphotoxin beta receptor)
- BIRC2 (baculoviral IAP repeat containing 2)
- TALDO1 (transaldolase 1)
- POLD4 (DNA polymerase delta 4, accessory subunit)
- NARS1 (asparaginyl-tRNA synthetase 1)
- FHL2 (four and a half LIM domains 2)
- YARS1 (tyrosyl-tRNA synthetase 1)
- TRIB3 (tribbles pseudokinase 3)
- PARP12 (poly(ADP-ribose) polymerase family member 12)
- SLC30A1 (solute carrier family 30 member 1)
- KCTD5 (potassium channel tetramerization domain containing 5)
- VSIG2 (V-set and immunoglobulin domain containing 2)
- CEBPD (CCAAT enhancer binding protein delta)
- CAMTA2 (calmodulin binding transcription activator 2)
- CANT1 (calcium activated nucleotidase 1)
- PMAIP1 (phorbol-12-myristate-13-acetate-induced protein 1)
- ECM1 (extracellular matrix protein 1)
- STC2 (stanniocalcin 2)
- SLC67A1 (solute carrier family 67 member 1)
- SAA2 (serum amyloid A2)
- GPR137B (G protein-coupled receptor 137B)
- ISG15 (ISG15 ubiquitin like modifier)
- DNAJB2 (DnaJ heat shock protein family (Hsp40) member B2)
- HOXA10 (homeobox A10)
- GARRE1 (granule associated Rac and RHOG effector 1)
- HERC6 (HECT and RLD domain containing E3 ubiquitin protein ligase family member 6)
- TBC1D2 (TBC1 domain family member 2)
- SEC16A (SEC16 homolog A, endoplasmic reticulum export factor)
- TSC1 (TSC complex subunit 1)
- S100PBP (S100P binding protein)
- ATP6AP1 (ATPase H+ transporting accessory protein 1)
- LILRA3 (leukocyte immunoglobulin like receptor A3)
- TSC22D1 (TSC22 domain family member 1)
- SOD2 (superoxide dismutase 2)
- LAD1 (ladinin 1)
- COPB1 (coat protein complex I subunit beta 1)
- NUP58 (nucleoporin 58)
- DUSP4 (dual specificity phosphatase 4)
- STK10 (serine/threonine kinase 10)
- TLCD3A (TLC domain containing 3A)
- PLK3 (polo like kinase 3)
- MGLL (monoglyceride lipase)
- PHLDA3 (pleckstrin homology like domain family A member 3)
- SLC1A4 (solute carrier family 1 member 4)
- TP53BP2 (tumor protein p53 binding protein 2)
- CDC42EP2 (CDC42 effector protein 2)
- NUCB2 (nucleobindin 2)
- BHMT2 (betaine--homocysteine S-methyltransferase 2)
- GABARAPL1 (GABA type A receptor associated protein like 1)
- CH25H (cholesterol 25-hydroxylase)
- PPIF (peptidylprolyl isomerase F)
- GLRX2 (glutaredoxin 2)
- UBE3C (ubiquitin protein ligase E3C)
- UBE2L6 (ubiquitin conjugating enzyme E2 L6)
- RPN1 (ribophorin I)
- FTH1 (ferritin heavy chain 1)

Decreased expression (149):
- STMN1 (stathmin 1)
- NLRP4 (NLR family pyrin domain containing 4)
- CORO1A (coronin 1A)
- CCNB2 (cyclin B2)
- PSRC1 (proline and serine rich coiled-coil 1)
- KDM3A (lysine demethylase 3A)
- EZH2 (enhancer of zeste 2 polycomb repressive complex 2 subunit)
- KIF20A (kinesin family member 20A)
- NUSAP1 (nucleolar and spindle associated protein 1)
- G3BP1 (G3BP stress granule assembly factor 1)
- MTFR1 (mitochondrial fission regulator 1)
- UBE2C (ubiquitin conjugating enzyme E2 C)
- KIF11 (kinesin family member 11)
- GRWD1 (glutamate rich WD repeat containing 1)
- ARHGAP15 (Rho GTPase activating protein 15)
- TOP2A (DNA topoisomerase II alpha)
- BIRC5 (baculoviral IAP repeat containing 5)
- CDK1 (cyclin dependent kinase 1)
- BPHL (biphenyl hydrolase like)
- KIF14 (kinesin family member 14)
- CCNA2 (cyclin A2)
- ITGAE (integrin subunit alpha E)
- OXCT1 (3-oxoacid CoA-transferase 1)
- OIP5 (Opa interacting protein 5)
- PRR15L (proline rich 15 like)
- S100A4 (S100 calcium binding protein A4)
- EAPP (E2F associated phosphoprotein)
- HADH (hydroxyacyl-CoA dehydrogenase)
- KIF18A (kinesin family member 18A)
- KIF15 (kinesin family member 15)
- MPC2 (mitochondrial pyruvate carrier 2)
- ELP4 (elongator acetyltransferase complex subunit 4)
- HMMR (hyaluronan mediated motility receptor)
- SPC25 (SPC25 component of NDC80 kinetochore complex)
- ASPM (assembly factor for spindle microtubules)
- CCNB1 (cyclin B1)
- ZNF274 (zinc finger protein 274)
- RFC2 (replication factor C subunit 2)
- PARPBP (PARP1 binding protein)
- PIMREG (PICALM interacting mitotic regulator)
- UQCR10 (ubiquinol-cytochrome c reductase, complex III subunit X)
- TTC33 (tetratricopeptide repeat domain 33)
- DENND1C (DENN domain containing 1C)
- SDHAF3 (succinate dehydrogenase complex assembly factor 3)
- SPDL1 (spindle apparatus coiled-coil protein 1)
- PIH1D1 (PIH1 domain containing 1)
- MIS18A (MIS18 kinetochore protein A)
- GTF2A2 (general transcription factor IIA subunit 2)
- GTPBP8 (GTP binding protein 8)
- HOXC4 (homeobox C4)
- CD96 (CD96 molecule)
- CDC25C (cell division cycle 25C)
- TSPAN6 (tetraspanin 6)
- RAD51C (RAD51 paralog C)
- PSIP1 (PC4 and SRSF1 interacting protein 1)
- ZNF253 (zinc finger protein 253)
- CDC23 (cell division cycle 23)
- DARS2 (aspartyl-tRNA synthetase 2, mitochondrial)
- SLC5A6 (solute carrier family 5 member 6)
- SESN1 (sestrin 1)
- TROAP (trophinin associated protein)
- YKT6 (YKT6 vesicular SNARE protein)
- CENPA (centromere protein A)
- ADI1 (acireductone dioxygenase 1)
- TYW1 (tRNA-yW synthesizing protein 1 homolog)
- PRAMEF26 (PRAME family member 26)
- DNM1 (dynamin 1)
- TTK (TTK protein kinase)
- NEK2 (NIMA related kinase 2)
- IFT46 (intraflagellar transport 46)
- WDR70 (WD repeat domain 70)
- CEP70 (centrosomal protein 70)
- PRUNE1 (prune exopolyphosphatase 1)
- TFDP2 (transcription factor Dp-2)
- MCRS1 (microspherule protein 1)
- SALL2 (spalt like transcription factor 2)
- AURKB (aurora kinase B)
- VAV3 (vav guanine nucleotide exchange factor 3)
- PRP4K (pre-mRNA processing factor kinase PRP4K)
- FAIM (Fas apoptotic inhibitory molecule)
- TARP (TCR gamma alternate reading frame protein)
- BNC2 (basonuclin zinc finger protein 2)
- DLGAP5 (DLG associated protein 5)
- ACTL6A (actin like 6A)
- LDHD (lactate dehydrogenase D)
- SARS2 (seryl-tRNA synthetase 2, mitochondrial)
- CD2 (CD2 molecule)
- ZBED8 (zinc finger BED-type containing 8)
- GMCL1 (germ cell-less 1, spermatogenesis associated)
- GLI3 (GLI family zinc finger 3)
- MORC3 (MORC family CW-type zinc finger 3)
- MKS1 (MKS transition zone complex subunit 1)
- MED21 (mediator complex subunit 21)
- CDKN3 (cyclin dependent kinase inhibitor 3)
- MAD2L1 (mitotic arrest deficient 2 like 1)
- NEMP1 (nuclear envelope integral membrane protein 1)
- ZNF551 (zinc finger protein 551)
- KIF4A (kinesin family member 4A)
- ANGPTL7 (angiopoietin like 7)
- DEK (DEK proto-oncogene)
- AURKA (aurora kinase A)
- POLD1 (DNA polymerase delta 1, catalytic subunit)
- PTGES3 (prostaglandin E synthase 3)
- MATN2 (matrilin 2)
- SSBP3 (single stranded DNA binding protein 3)
- HMGB2 (high mobility group box 2)
- CAMTA1 (calmodulin binding transcription activator 1)
- DSN1 (DSN1 component of MIS12 kinetochore complex)
- PTTG1 (PTTG1 regulator of sister chromatid separation, securin)
- NUP133 (nucleoporin 133)
- MNS1 (meiosis specific nuclear structural 1)
- C1QBP (complement C1q binding protein)
- NDC80 (NDC80 kinetochore complex component)
- BLOC1S1 (biogenesis of lysosomal organelles complex 1 subunit 1)
- DERA (deoxyribose-phosphate aldolase)
- PSTPIP1 (proline-serine-threonine phosphatase interacting protein 1)
- SDHD (succinate dehydrogenase complex subunit D)
- ZNF692 (zinc finger protein 692)
- BUB1B (BUB1 mitotic checkpoint serine/threonine kinase B)
- ABI3BP (ABI family member 3 binding protein)
- SNRPC (small nuclear ribonucleoprotein polypeptide C)
- KIF23 (kinesin family member 23)
- CRADD (CARD and death domain containing adaptor protein)
- RPL39L (ribosomal protein L39 like)
- CD3D (CD3 delta subunit of T-cell receptor complex)
- CXADR (CXADR cell adhesion molecule)
- ELAVL4 (ELAV like RNA binding protein 4)
- PAIP2B (poly(A) binding protein interacting protein 2B)
- CENPI (centromere protein I)
- TMLHE (trimethyllysine hydroxylase, epsilon)
- ZKSCAN3 (zinc finger with KRAB and SCAN domains 3)
- NCAPG (non-SMC condensin I complex subunit G)
- TMEM230 (transmembrane protein 230)
- TRDMT1 (tRNA aspartic acid methyltransferase 1)
- RNF5 (ring finger protein 5)
- SAP30 (Sin3A associated protein 30)
- PAFAH1B3 (platelet activating factor acetylhydrolase 1b catalytic subunit 3)
- RAD51AP1 (RAD51 associated protein 1)
- AUNIP (aurora kinase A and ninein interacting protein)
- SRSF3 (serine and arginine rich splicing factor 3)
- BCKDHA (branched chain keto acid dehydrogenase E1 subunit alpha)
- IFT52 (intraflagellar transport 52)
- IKZF5 (IKAROS family zinc finger 5)
- MKKS (MKKS centrosomal shuttling protein)
- TTC1 (tetratricopeptide repeat domain 1)
- ZNF83 (zinc finger protein 83)
- SMIM8 (small integral membrane protein 8)
- PIK3IP1 (phosphoinositide-3-kinase interacting protein 1)
- ERCC2 (ERCC excision repair 2, TFIIH core complex helicase subunit)
